Organism: Mus musculus
Source: Enrichr library RNAseq Automatic GEO Signatures Mouse
Set type: genes differentially expressed between conditions of a GEO RNA-seq study

Up-regulated or higher (250):
Mmachc, Smc4, Dnai7, Brcc3, Slc10a1, Gm6211, Zfp395, Rhox8, Macf1, Creg1, Mex3b, GM10038, Snhg11, Gm3755, Grm1, Abcg3, Hltf, Jdp2, Tma16, Sobp, Fus, Klf11, Bcl11a, Diaph3, Cer1,
Gm2244, Phc3, Siah1a, Bcorl1, Brsk2, Cdk11b, Dnah17, Pou2f2, Dusp5, Brd3, Atp2a3, Prpf38b, Pcf11, RP23-325D10.3, Mideas, Pou1f1, Il1rn, Ncor1, Mcm7, Cmtr1, Nusap1, Mrpl45, Golim4, Ttpal, Ptger1,
Vps13c, Ccnl1, Vamp2, Ccdc88c, Hipk2, Inhba, Tec, GM21738, Zbtb35, Arhgef2, Ptgs1, Gtf2ird2, Oas1g, Usf2, Clint1, Anp32b, Eid3, Nampt, Lrrc39, Anp32a, Chd2, Ppp1r12a, Itpripl2, Rin3, Gm6092,
Leng8, Ccnd1, Medag, Smpd3, Gm11346, Riok1, Mapt, Nab1, Faap100, Kpna4, Ifit1, Tmem63b, Phactr2, Ate1, Tal1, Asf1a, Acin1, Nufip2, Lhx1, Tmcc1, Noc2l, Matcap1, Irf2, Slc27a4, Itga6,
Epha5, Orai1, Cenpc1, Spop, Serac1, Prpf4b, Cep85l, Phex, Irf8, Ncam1, Pa2g4, Lpcat1, Cd274, Aicda, Dennd1b, mt-Nd2, RP23-154H18.2, Ceacam1, Ankrd22, Ebf1, Ccdc77, Cfap74, Tigd2, Insrr, Arid4a,
Gigyf2, Foxp2, Elovl6, Myo1e, Thsd7b, Colgalt1, Arl6ip1, Gad1-ps, Ubtf, Fnip1, Igsf11, Pycr1, Smchd1, Mef2c, Smarcc2, Cebpz, Eps8l1, St3gal5, Map3k20, Tle4, Tra2a, Ncapd3, Zfp619, Ankrd12, Foxc1,
Per1, Zfyve26, Lars2, Zfp608, Smad2, Plxna2, Dzip3, Slc18a2, Cavin2, Ccdc82, Akap8l, Rock2, Ovgp1, Dnajb4, Zranb2, Tex15, Gsk3b, Trim56, Bub3, Pde1c, Ppp1r9b, Snx11, Xkr6, Mlxipl, Nup93,
Cfdp1, Map3k1, Dcaf12, Atp2b4, Top2a, 9830107B12RIK, Gvin4, Prdm2, Dpf1, Pals1, Ets2, Vezf1, GM10800, Ccpg1, Sp110, Lig1, Hoxb4, Kmt2a, Gm10684, Ghdc, Syne1, Irs2, Hells, Lmnb1, Slc7a13,
Arhgap5, Hira, Eea1, Zxdc, Safb, Tnrc6b, Mllt10, Spg11, Fhip2a, Sms-ps, GM10801, Nhsl2, Sf3a1, Vps72, Cspg5, Suz12, Cdk13, Ralgapa1, Cbl, Msl2, Ube2o, Exoc3, Cdc42bpa, Mpzl3, Fam78a,
Zfp972, Gm13167, Gm14917, Zrsr2-ps1, Tmem131l, Gfod1, Tmx4, Nup210l, Chst15, Prpf6, Gls, Ctcf, Setd7, Gpr37, Atp2b1, Hmgn2-ps, D16Ertd472e, Timp2, Egfl7, Ceacam3, Gab3, G530012D18Rik, Mier3, Rgs18, Chil4

Down-regulated or lower (250):
2510039O18Rik, 4833439L19Rik, 9530068E07Rik, AB124611, Abracl, Acat3, Acly, Actg1, AI987944, Aldoa, Anxa1, Apmap, Appl2, Asb8, Atox1, Atp5f1d, Atp5mj, Atp5mk, Atp5pb, Atp5pf, Atraid, Auh, BC024139, Bltp3b, Capn1,
Ccdc180, Ccndbp1, Ccs, Cd63, Cd9, Cdc42ep3, Cdkn2d, Ceacam10, Ceacam2, Cebpb, Cers2, Cert1, Chmp1a, Chp1, Ciao2a, Clic1, Coro1a, Cox5a, Cox7a2l, Cox7c, Creg2, Csf3r, Csgalnact2, Csnk2b, Cstb,
Cuta, Dazap2, Dbi, Dennd5a, Dpm2, Dynlt1f, Eef1a1, Eif3h, Eif3k, Elob, Eno1, Erlin1, Etfa, Fam162a, Fam53c, Fbxl14, Fbxo4, Fcgr3, Fkbp5, G6pdx, Gatd3a, Glrx, Gm10076, Gm10277, Gm28042,
Gm29216, Gm3571, Gm4332, Gm44715, Gm7206, Gm7336, Gng10, Gnpda1, Gnptg, Gpatch2, Gpr84, Gsn, H1f2, Hexb, Hk3, Hp, Dap, Ier3, Ints6l, Isca2, Iscu, Junb, Kit, Ldb1, Ldha,
Lgals9, Lypla1, Map2k1, Med10, Med31, Morf4l2, Mpo, Mrpl14, Mrpl20, Mrpl33, mt-Atp6, mt-Co2, mt-Nd3, Mtch1, Mthfs, Naca, Ncf4, Ndufa1, Ndufb6, Ndufb9, Ndufc2, Nelfb, Oard1, Osm, Pabpc1l,
Pcbp1, Pfn1, Pgd, Pgk1, Pglyrp1, Pi4ka, Pih1d1, Pik3r5, Pkib, Plac8, Plp2, Pmpcb, Pmvk, Polr2a, Pphln1, Ppp2r1a, Psenen-ps, Psma6, Psmb2, Retnlg, Rgs14, Rgs19, Rnf130, Zfp36, Rnf145,
Rnf181, Rnh1, Rpl10, Rpl10a, Rpl13a, Rpl24, Rpl26, Rpl27-ps3, Rpl29, Rpl3, Rpl30, Rpl32, Rpl34, Rpl36al, Rpl36a, Rpl38, Rpl39, Rpl4, Rpl41, Rpl7, Rplp0, Rps10, Rps11, Rps12-ps3, Rps12l1, Rps13-ps1,
Rps14, Rps17, Rps18, Rps19, Rps2, Rps21, Rps27a, Rps28, Rps29, Rps3a1, Rps4x, Rps5, Rps6, Rps9, Rragc, S100a8, Samm50, Scrg1, Sdf2l1, Sdhb, Selenof, Selenot, Septin9, Sertad1, Sft2d1,
Sgk1, Sgpp1, Sin3b, Sirpa, Slc17a9, Slc24a3, Slc25a5, Slc28a2, Slc2a9, Slc66a3, Snx3, Spcs1, Spcs3, Speer4a3, Sqor, Ssbp1, Ssbp3, Suclg1, Tbcb, Tcp11l2, Tepsin, Tm2d2, Tmbim4, Tmco4, Tmed2,
Tmem256, Tmem59, Tmsb4x, Tnfsf14, Tollip, Tor1a, Tpst2, Trappc1, Trim11, Ttyh3, Tuba1a, Uba52rt, Ube2g2, Unc119b, Uqcr10, Uqcrfs1, Use1, Usp19, Vapa, Vasp, Vps26c, Wdr17, Wfdc21, Zscan26

Set: Unique Pattern Neutrophil Migration GSE118366 1
Study: GSE118366
